Silenced gene: NOC3L
Species: Homo sapiens
Database: CM4AI KOLF21J CRISPRi Gene Perturbation Atlas, Harmonizome

Up-regulated genes (282):
PPARG, CNTN2, GSTT2B, PAXBP1, GDNF, KLK6, MYH2, CRIP1, ENPEP, TMPRSS4, CPLANE2, GRIK1, KLHDC9, MAML2, MAP3K8, ATP8B4, FAM194C, MYOZ1, PROZ, PLAAT5, GUCA1B, AGBL4, RAI2, SLC45A1, GTF2IRD2,
ZNF528, ZNF764, NUTM1, BEND6, CLEC4A, NEIL1, UBXN7, CDK5R1, EVI2B, WASHC3, RP1, PCDHGB1, OSBPL7, HTR2B, IGIP, DCLK3, CDH26, HAS1, NUMB, DHFR2, VEGFD, GREM2, CDK3, EFCAB9, LRRC75B,
TGM3, CHGA, PLSCR2, ZNF699, GLIPR1L1, FER1L5, RBP5, SYNM, LAMA5, PCDHB13, GLRA1, MICALL2, WDR17, SLC5A9, TRAIP, PLCB2, TXNDC11, SEMA3E, ELAPOR1, ZNF341, FBXL20, GRIP2, RIPOR1, GOLGA6A, C3orf18,
NRN1L, LOC124902694, ATP6V0A4, SUSD2, INA, EXD1, IFIT2, PYDC1, ARRDC4, LOC124906892, HSD17B1, MFAP4, PEAK3, PNPLA5, PLA2G7, PRRG2, TEX12, HADHA, GPR171, YRDC, BTN1A1, PIWIL4, SLC5A4, REXO5, KIRREL2,
MSS51, ZSCAN16, SLC7A14, PTP4A1, SLC6A12, H2AC11, INSM1, NFATC2, ZNF408, NPAS2, LRP2BP, NEURL1, MRPL22, CHTF8, XG, ZNF155, DND1, DAGLA, PM20D1, HTR1A, A2ML1, PON1, GLRB, TMEM255B, PRB3,
SLC5A5, PKP3, GLIPR1L2, FHIP2B, VDR, CDK14, TBC1D9, GPN2, CCDC63, MARCHF2, SYNPO2L, HS3ST1, BMP4, ABHD11, GPR12, GPRC6A, RAB37, PSG9, DHRS4, ASIC1, VEGFC, C12orf42, PDE2A, ZNF181, SPAG8,
TYMP, NBPF15, GPAT3, RFESD, TBC1D2, CD48, KMO, TMEM121B, STX16, KIAA1614, GFRA2, CPO, ZC3H11C, ADAM11, SNORC, LIPH, MSRB2, GMPR, GABPB2, CRYBB3, GCOM1, SMIM10, TMEM64, IDNK, MRGPRF,
GPBP1, FBXW12, INSYN2A, LENG9, CYFIP1, ADH6, NIBAN2, LYSMD2, GMIP, EOLA1, PCDHA6, SPNS2, PUS3, SEMA3G, CHST2, LHX1, MUCL3, MMAA, RCOR1, PDE6A, CRYBB2, ZEB1, LIG4, ANKRD34B, TNMD,
NCR3LG1, IRF8, PDLIM4, CDK15, MESP2, PSPN, SH2D3C, NMNAT3, ZKSCAN2, FUT6, LRRC15, RAB27B, TNFAIP6, HRH3, CLIP4, FAM86B2, OR52N2, CHST13, NECAB2, DBR1, TBX1, C1QL1, CPA4, SLITRK4, PTCH2,
ANKRD31, SLC5A12, LRP3, THEM6, IQCJ, ZNF24, CMYA5, ARHGAP18, EYA4, OGDHL, ARMC5, IBA57, C1QL2, OLFM3, CCDC159, PHACTR4, WEE2, CSAG3, TFCP2L1, IKZF3, DTX4, KCNH1, CUL7, SLC52A3, MS4A4A,
MBD6, RGS20, MAP4K2, KCNH6, H2AC13, ZNF57, RAB40A, CIMIP1, CIDEB, RUMY3, IFIT1, SLC13A5, CA6, KCTD19, SPRED3, ZKSCAN4, SYCE2, PDZD7, TNNC2, PCSK1N, KCNK13, ZNF600, MICAL2, CUBN, PARVG,
OVCH2, ADPRHL1, PABIR3, STAB2, ZCCHC3, CYP1B1, PROS1
